# BRD-K12539581_-666_A375_6.0_h_10.0_um

Organism: Homo sapiens
Source: Harmonizome dataset LINCS L1000 CMAP Signatures of Differentially Expressed Genes for Small Molecules
Set type: small molecule perturbation
Association: gene-small molecule associations by differential expression of gene following small molecule perturbation
Measurement: gene expression by L1000 assay

Increased expression (74):
- ALB (albumin)
- MYC (MYC proto-oncogene, bHLH transcription factor)
- CYP4B1 (cytochrome P450 family 4 subfamily B member 1)
- SYBU (syntabulin)
- F3 (coagulation factor III, tissue factor)
- TFRC (transferrin receptor)
- SOX11 (SRY-box transcription factor 11)
- HOPX (HOP homeobox)
- MFAP5 (microfibril associated protein 5)
- SCG5 (secretogranin V)
- FHL1 (four and a half LIM domains 1)
- MIR22HG (MIR22 host gene)
- AK4 (adenylate kinase 4)
- NOTCH2NLA (notch 2 N-terminal like A)
- GLUL (glutamate-ammonia ligase)
- ORM1 (orosomucoid 1)
- SCGB1D2 (secretoglobin family 1D member 2)
- ABAT (4-aminobutyrate aminotransferase)
- MT1F (metallothionein 1F)
- RPL10 (ribosomal protein L10)
- RAB11FIP1 (RAB11 family interacting protein 1)
- ACKR3 (atypical chemokine receptor 3)
- MYO5C (myosin VC)
- KLF6 (KLF transcription factor 6)
- CBX1 (chromobox 1)
- SNX11 (sorting nexin 11)
- DKK3 (dickkopf Wnt signaling pathway inhibitor 3)
- SLC7A1 (solute carrier family 7 member 1)
- BTG3 (BTG anti-proliferation factor 3)
- ATF3 (activating transcription factor 3)
- KLF4 (KLF transcription factor 4)
- EIF1 (eukaryotic translation initiation factor 1)
- OGN (osteoglycin)
- GOLM1 (golgi membrane protein 1)
- MT1E (metallothionein 1E)
- PALLD (palladin, cytoskeletal associated protein)
- CHI3L1 (chitinase 3 like 1)
- CCND2 (cyclin D2)
- LDLR (low density lipoprotein receptor)
- MT1X (metallothionein 1X)
- GADD45B (growth arrest and DNA damage inducible beta)
- ADRB2 (adrenoceptor beta 2)
- 1060P11.3
- AHNAK (AHNAK nucleoprotein)
- SCGB2A2 (secretoglobin family 2A member 2)
- GOLGA8A (golgin A8 family member A)
- PPT1 (palmitoyl-protein thioesterase 1)
- MT1M (metallothionein 1M)
- GLIPR1 (GLI pathogenesis related 1)
- STS (steroid sulfatase)
- ETS1 (ETS proto-oncogene 1, transcription factor)
- NEK3 (NIMA related kinase 3)
- JUN (Jun proto-oncogene, AP-1 transcription factor subunit)
- GSTM3 (glutathione S-transferase mu 3)
- MICAL2 (microtubule associated monooxygenase, calponin and LIM domain containing 2)
- APOA2 (apolipoprotein A2)
- SGK1 (serum/glucocorticoid regulated kinase 1)
- SLC38A1 (solute carrier family 38 member 1)
- RTN1 (reticulon 1)
- CELF2 (CUGBP Elav-like family member 2)
- FHL2 (four and a half LIM domains 2)
- COBL (cordon-bleu WH2 repeat protein)
- SORBS2 (sorbin and SH3 domain containing 2)
- CCDC86 (coiled-coil domain containing 86)
- PDGFA (platelet derived growth factor subunit A)
- EFEMP1 (EGF-like fibulin extracellular matrix protein 1)
- CX3CR1 (C-X3-C motif chemokine receptor 1)
- REEP1 (receptor accessory protein 1)
- ARHGAP29 (Rho GTPase activating protein 29)
- CLU (clusterin)
- MT1H (metallothionein 1H)
- BIK (BCL2 interacting killer)
- CBS (cystathionine beta-synthase)
- PRSS2 (serine protease 2)

Decreased expression (44):
- POPDC3 (popeye domain cAMP effector 3)
- SLC47A1 (solute carrier family 47 member 1)
- BAMBI (BMP and activin membrane bound inhibitor)
- EML3 (EMAP like 3)
- DUSP6 (dual specificity phosphatase 6)
- H2AC6 (H2A clustered histone 6)
- TCN1 (transcobalamin 1)
- CCNF (cyclin F)
- COL15A1 (collagen type XV alpha 1 chain)
- PRAME (PRAME nuclear receptor transcriptional regulator)
- S100P (S100 calcium binding protein P)
- MGAM (maltase-glucoamylase)
- AKR1C3 (aldo-keto reductase family 1 member C3)
- IGFBP4 (insulin like growth factor binding protein 4)
- SERPINB3 (serpin family B member 3)
- NOTCH3 (notch receptor 3)
- IER3 (immediate early response 3)
- FZD7 (frizzled class receptor 7)
- NTS (neurotensin)
- S100A7 (S100 calcium binding protein A7)
- GDF15 (growth differentiation factor 15)
- MLEC (malectin)
- HOXC6 (homeobox C6)
- UPK1B (uroplakin 1B)
- TFPI2 (tissue factor pathway inhibitor 2)
- MARCKSL1 (MARCKS like 1)
- AKR1C2 (aldo-keto reductase family 1 member C2)
- VCAM1 (vascular cell adhesion molecule 1)
- ERBB3 (erb-b2 receptor tyrosine kinase 3)
- HSPA1A (heat shock protein family A (Hsp70) member 1A)
- SPRR1A (small proline rich protein 1A)
- TMX4 (thioredoxin related transmembrane protein 4)
- DDIT4 (DNA damage inducible transcript 4)
- SRPX (sushi repeat containing protein X-linked)
- RRAGD (Ras related GTP binding D)
- CXCL5 (C-X-C motif chemokine ligand 5)
- PSIP1 (PC4 and SRSF1 interacting protein 1)
- CD24 (CD24 molecule)
- HMOX1 (heme oxygenase 1)
- HES1 (hes family bHLH transcription factor 1)
- MLLT11 (MLLT11 transcription factor 7 cofactor)
- NIBAN1 (niban apoptosis regulator 1)
- CRISP3 (cysteine rich secretory protein 3)
- IFITM1 (interferon induced transmembrane protein 1)
